Organism: Homo sapiens
Source: LncRNA2Target, expression changes after lncRNA knockdown or overexpression (part 1 of 2)

Genes that go up (553):
AASDH ABCA12 ABHD15 AC004510.3 AC004980.8 AC005009.1 AC005020.1 AC006116.24 AC007000.11 AC007036.4 AC007292.4 AC009120.5 AC009362.2 AC009945.4 AC010095.6 AC010982.1 AC011477.1 AC011500.1 AC013717.3 AC016559.1 AC019171.4 AC021016.7 AC021860.1 AC022819.3 AC025335.1
AC025750.6 AC067940.1 AC073133.1 AC073869.7 AC074367.1 AC079354.6 AC079753.4 AC083899.1 AC090571.1 AC092168.2 AC092301.3 AC092664.1 AC097382.5 AC104841.1 AC110769.3 AC114752.2 AC138969.4 ACACB ACE2 ACHE ACOX2 ADGRV1 ADRA2B AE000661.37 AF064858.8
AF127936.5 AF129408.17 AF165138.7 AGAP12P AK4P4 AL353671.1 AL359091.2 AL662800.1 ALDH4A1 ALG3P1 ALMS1P1 ALOX12P1 ANKRD20A11P ANKRD24 ANKRD26P1 ANKUB1 AP001429.1 AP001468.58 AP4B1-AS1 APLP2 APOL4 AQP8 ARHGDIG ARID3C ARL15
ARMC10P1 ARPC4-TTLL3 ARRDC3 ASCL1 ATCAY ATOSA ATP6V1G1P4 ATP6V1G3 AZU1 BAALC-AS2 BMF BMPR1AP1 BPI BTG2 C2orf66 C2orf72 C5AR1 CACNA2D2 CASP16P CASZ1 CBX1P1 CBY3 CCDC170 CCDC69 CD163
CELP CHODL CHRNA1 CLCN1 CLCP2 CNGA1 COX7BP2 CPEB2 CPO CRIP1P2 CRYBB1 CTB-43P18.1 CTB-96E2.7 CTC-499B15.6 CTC-518P12.6 CTD-2002J20.1 CTD-2114J12.1 CTD-2144E22.10 CTD-2158P22.4 CTD-2186M15.1 CTD-2192J16.26 CTD-2290C23.1 CTD-2313D3.1 CTD-2325A15.3 CTD-2538G9.5
CTD-2588C8.8 CTD-2589H19.4 CTD-2611O12.8 CTD-3032J10.3 CTD-3154N5.1 CTD-3214H19.12 CTHRC1 CXCL2 CYP51A1P1 CYP51A1P2 DBX2 DCDC2 DDX18P1 DDX6P1 DENND5B-AS1 DGCR6 DHH DKK2 DKK3 DNAAF11 DNAH2 DNM3 DOCK4 DRP2 EEF1A1P36
EIF3KP1 EIF4A1P9 ELAVL3 ELMOD1 ENC1 ENPP2 ENSG00000201592.1:snoU2_19 ENSG00000238339.1:snoU13 ENSG00000238537.1:snoU13 ENSG00000239100.1:snoU13 ENSG00000239125.1:snoU13 EPB41L2 EPHX1 EPS8 FAAHP1 FAM177B FANK1 FAT2 FAT4 FGF12 FGFR3 FMR1NB FOXF2 FRAS1 FRMD8P1
FRMPD1 FST GABARAPL1 GALNT3 GAPDHP25 GAPDHP37 GDPD5 GGH GLCE GLRA4 GLULP4 GMCL2 GNMT GPR4 GPR61 GRAMD2A GRIA3 GRK5 GRPR GS1-309P15.4 GTF2IRD1P1 GTSF1 H1-10 H2AC11 H2AC6
H2BC12L H3C13 HABP4 HAND2-AS1 HCK HDAC1P1 HES2 HEXIM1 HFM1 HHLA2 HMGN2P8 HNRNPA1P36 HNRNPA1P9 HNRNPCP3 HNRNPH1P2 IL17F INPP5F IRAG1-AS1 IRF7 JMJD7-PLA2G4B KANSL1L KARS1P1 KB-1047C11.2 KCNJ2 KIF19
KMO KMT2B L34079.3 LA16c-395F10.1 LHX3 LHX4 LIFR-AS1 LINC00624 LINC00654 LINC00867 LINC02560 LOC124900313 LRIG1 LSMEM2 LYZ LZTS3 MAML2 MAPKBP1 MAPT MCTP2 METTL25 MIPEPP1 MIR1301 MIR302B MIR4440
MIR4442 MIR4489 MIR4502 MIR4755 MIR4787 MIR589 MKRN5P MT1P1 MTMR7 MTND2P2 MTRNR2L3 MTUS2-AS1 MYH6 NDUFB1P1 NFU1P1 NMU NPTXR NXNL2 OR13A1 OR2L13 OSBPL9P2 PAIP2B PAX5 PBX1 PDLIM5
PGBD1 PHB1P4 PHB1P7 PHOSPHO1 PIP5K1P2 PKD2L2 PLCD3 PLXNA2 PNPLA8 PPIAP15 PPIAP19 PPM1AP1 PPM1J PPP1R2B PRELID3BP1 PSMA8 PSMC1P10 PSMD12P1 PTCH1 PTGER1 PTMAP1 PTTG3P RAB41 RANP3 RASL11A
RBP5 REPS2 RHOBTB2 RIMBP3B RN7SKP198 RN7SL119P RN7SL743P RN7SL86P RNF150 RNU1-60P RNU4-14P RNU4-50P RNU5B-1 RNU5E-1 RNU6-36P RNU6-593P RNU6-594P RNU6-856P RNU6V RNU7-47P RNVU1-20 RNY4P36 RP1-102E24.1 RP1-179N16.6 RP1-206D15.5
RP1-20B21.4 RP1-317E23.7 RP11-1017G21.6 RP11-1018J11.1 RP11-1079K10.2 RP11-1084E5.1 RP11-1109F11.5 RP11-110G21.2 RP11-117N2.2 RP11-126D17.1 RP11-135A24.4 RP11-138H14.1 RP11-141P6.1 RP11-155G15.2 RP11-158M2.4 RP11-165J3.5 RP11-165J3.6 RP11-178C3.6 RP11-192H23.6 RP11-196G18.21 RP11-196G18.22 RP11-203M5.8 RP11-20I20.4 RP11-214K3.22 RP11-21C4.4
RP11-229A12.2 RP11-229P13.20 RP11-23P13.4 RP11-251G23.2 RP11-265O12.1 RP11-266K22.2 RP11-26H16.1 RP11-286E11.2 RP11-293A21.1 RP11-293G6__A.3 RP11-296I10.3 RP11-298J23.8 RP11-299L17.1 RP11-2C24.6 RP11-30M20.1 RP11-310P5.1 RP11-311D14.1 RP11-317O24.1 RP11-334J6.6 RP11-348H3.2 RP11-350E12.5 RP11-352B15.5 RP11-352D13.5 RP11-352M15.1 RP11-360L9.8
RP11-394A14.4 RP11-400K9.2 RP11-404P21.9 RP11-418J17.1 RP11-418J17.2 RP11-425D10.4 RP11-431N15.2 RP11-432I5.8 RP11-434C1.1 RP11-434D2.6 RP11-435O5.7 RP11-435P24.2 RP11-44F14.5 RP11-456J20.1 RP11-45M22.4 RP11-462B18.3 RP11-462L8.1 RP11-463O12.3 RP11-466F5.10 RP11-46I8.3 RP11-475O23.2 RP11-483K5.2 RP11-492M23.2 RP11-496H1.2 RP11-509E16.1
RP11-516C1.1 RP11-544A12.4 RP11-548P2.2 RP11-552C15.1 RP11-554A11.9 RP11-557J10.3 RP11-562A8.1 RP11-574K11.29 RP11-576I22.2 RP11-583M2.2 RP11-597M12.1 RP11-602M11.3 RP11-613F22.6 RP11-613F22.8 RP11-616L12.1 RP11-616L12.4 RP11-665N17.4 RP11-66N11.6 RP11-677I18.3 RP11-678G14.5 RP11-686O6.1 RP11-691L4.2 RP11-696L21.2 RP11-6N17.2 RP11-710C12.1
RP11-73B8.1 RP11-73M18.7 RP11-744D14.1 RP11-745C15.2 RP11-754I20.3 RP11-755F10.3 RP11-769N19.2 RP11-77I22.2 RP11-785H5.2 RP11-792A8.3 RP11-792A8.4 RP11-801F7.1 RP11-815J21.1 RP11-83M16.3 RP11-84C10.1 RP11-871F6.2 RP11-885L14.1 RP11-91P24.7 RP11-96D1.7 RP11-998D10.5 RP11-999E24.3 RP3-325F22.5 RP3-328E19.4 RP3-334F4.1 RP3-337H4.10
RP3-402G11.26 RP4-575N6.2 RP4-613A2.1 RP4-693M11.3 RP4-747G18.5 RP4-790G17.7 RP5-1055C14.6 RP5-1073F15.1 RP5-1106E3.1 RP5-1142A6.2 RP5-1165K10.2 RP5-884C9.2 RPL13AP6 RPL18AP15 RPL18AP7 RPL21P32 RPL21P39 RPL21P71 RPL21P8 RPL31P2 RPL31P35 RPL35AP35 RPL35P1 RPL35P3 RPL37AP8
RPL3P1 RPL7P22 RPL9P2 RPS10P28 RPS20P2 RPS27P23 RPS27P29 RPS3AP25 RPS7P15 RRAD RTL8B SAMD11 SAT1 SCUBE3 SEPTIN2P1 SERPINC1 SERPINE2 SHANK1 SHBG SHMT1P1 SLC16A13 SLC25A38P1 SLC25A5P7 SLC30A3 SLC30A4
SLC44A1 SLC44A4 SLC5A1 SLC9A2 SLCO2B1 SLX1A SLX1B SMOC1 SMTN SNAP23P1 SNHG33 SNORA37 SNORA38B SNORA68B SNORD103C SNORD3D SOX30 SPATA21 SPATA9 SPIRE1 SPNS2 SQLE ST13P10 ST13P16 ST14
STARD8 STX1A SYP-AS1 TAS2R31 TBC1D26 TBC1D4 TDRKH THAP12P7 THBS1 TLK1P1 TMEM242 TPM3P2 TPSB2 TRBV5-1 TRBV6-7 TRIM36-IT1 TRPM3 TTLL1 TUBG2 UBE2Q2P2 VSX2 WNT11 Z83851.1 ZC3H10 ZCCHC24
ZMYND15 ZNF350-AS1 ZSCAN31

Genes that go down (2084):
MTND1P5, SELPLG, RPL5P14, AP001877.1, HNRNPA1P63, RP13-870H17.3, KDF1, ZNF595, HOXB6, SRC, LA16c-60H5.7, RP11-534L6.3, DMRTC2, AC074008.1, LTBR, ABCA13, HTR1D, AC093698.4, RPL21P12, RP11-475J5.8, RP11-195F19.30, RP11-380M21.2, NIPAL2, SLC26A8, RP11-195C7.3,
RBPJL, RP11-767C1.2, RP11-66N5.2, EEF1G, ENSG00000238982.1:snoU13, ABHD12B, IGHV3-38, IL12RB2, CTD-2210P24.4, RP5-1028K7.2, EIF2S2P5, RP1-223B1.1, ZNF849P, ZBTB8B, RP11-159H20.3, IGHV8-51-1, AC096570.2, RP11-419K12.1, RP11-326C3.2, RP4-733B9.1, AC104809.2, LIF, AC079741.2, CTB-181H17.1, UCP1,
ESRP2, DUX4L9, RP11-47L3.1, RP11-414J4.2, MT-TC, KRT77, ALG1L5P, GLI2, YIPF7, RP11-867O8.5, AC006262.4, TRPC5OS, LOC124906145, BNC2, ZNF890P, HABP2, MESP1, CTC-1337H24.1, DBH-AS1, TRAJ6, PLCH1, MIR181A2, PHKA1P1, AC002472.1, PCDHB11,
ERVH48-1, RNU4-23P, RP11-493E3.1, CD80, CHRNB4, LINC00293, CTD-2285G11.1, RP11-362J17.1, CELA2B, RP11-348F1.2, AB019440.50, RPS3AP52, RP11-95M15.1, BEGAIN, RP11-389O22.4, CHI3L1, AL163953.2, MIR1203, AC007566.11, OLAH, RP11-379F12.3, MIR3940, EZHIP, CTD-2555A7.1, TUBBP5,
RP11-305L7.3, SOD1P3, ZNF541, RP11-475J5.9, PAX2, TRAT1, TRAJ14, RNU6-12P, HCRTR1, SACK1C-AS1, RP11-953B20.2, PTPRG-AS1, RP11-725G5.2, RSL24D1P3, RP11-547D23.1, FAM86MP, AC092106.2, SH2D2A, PHKA2-AS1, RP11-648M2.1, RP11-219G17.6, AC114755.7, MIR342, HNRNPA1P41, F13B,
SEPHS1P1, PGAM1P7, GNA15, RP11-521C20.1, AC114730.8, RP11-1029J19.5, RP11-796G6.2, VSIG2, SAXO1, RN7SL231P, ATP5PBP5, GOLGA2P5, PTPN22, RP4-742C19.12, AQP7, RP11-77C3.3, MPPE1P1, CCL26, KRT79, RP4-613B23.1, GSG1, ARSG, CLVS2, RP11-227J5.3, CTD-3107M8.2,
GJD3, ZNG1F, AL157871.2, TRAJ23, GS1-304P7.2, MIR937, AC011247.3, RP1-37C10.3, AC113607.1, MIR3181, WNT16, RP1-90G24.6, C16orf89, RP11-505K9.3, AC010677.5, AC108039.3, ETV1, BCL11A, RP11-794P6.1, CEBPE, AC024580.1, RP11-874G11.1, UQCRHP2, RP11-97O12.3, RP4-597N16.1,
PDE7B, RP11-267M23.6, PRDX3P2, RP11-106M7.1, PCDH10, MIR548AG2, GPR183, AC008132.13, PSMB8, RP11-1049A21.2, ENSG00000268173.1:PIK3R2, C9, AC007099.1, TBCAP3, RN7SL589P, KLK15, UBE2CP3, TPT1P1, RP11-473M20.5, RP11-396C23.2, GKN1, XXbac-B33L19.4, AC068580.6, IGSF6, CTB-102L5.7,
ANO9, CAMK2N1, PARP10, THEMIS, LINC00598, RP11-142O6.1, YWHAQP6, RP3-522P13.1, RP4-761J14.8, ZNF32, RP11-85M11.2, RP11-255P5.2, RP11-932A10.1, NPTX2, RP11-196H14.3, MEX3A, LDHAP1, PRR5L, RP11-553A21.3, CYBB, RP13-685P2.8, AC011893.3, PLEKHN1, AC145343.2, AC016722.4,
KRT18P9, RP11-1029J19.4, CCK, RN7SL461P, BTBD16, LINC00243, HES1, CCR8, RP5-892F13.2, RP11-848G14.5, NUP210P2, IGDCC3, RASL10B, SERPING1, HMGN2P19, ARHGEF5, AC079199.2, RP11-429P3.5, CECR2, RP11-54O7.11, RN7SL775P, SRD5A2, RP11-446E9.2, CTC-435M10.6, SMPDL3B,
CD1E, TMEM105, RP11-399K21.13, RP11-560I19.2, INPP5D, RPL39P40, TRPV4, DPH6-DT, RP11-349K21.1, RP11-372E1.6, MUC8, ARHGEF38, RP11-83M16.1, OR2S1P, IGBP1P1, TOM1L1, HOXC9, IL22, SDR9C7, ITLN2, RP11-766N7.3, GPR21, DNAAF5, RP11-795H16.2, RNU5A-8P,
SEMA4A, RPL12P34, CCDC86, RP11-10E6.1, RP11-689C9.1, AC079742.4, HES5, PCDHA14, C17orf100, TMEM94, RNU6-50P, DLEU7, CPNE5, LRRC2, COX4I1P1, RP11-344A16.2, MIR4727, ALG1L8P, GSAP, RP5-1057I20.2, AC020550.7, RNU6-32P, PHB2P1, RP1-203P18.1, AC004410.3,
ZNF807P, RP11-407N8.4, RP11-573D15.6, LEP, MALL, LINC00686, AC017028.3, NR5A2, FMN1, RP11-115H15.2, RP11-513G11.4, ELFN1, RTBDN, RPL21P11, SETP15, CHRNA2, SRSF12, RP1-127C7.6, PGAM1P5, UNC13D, LINC00567, RP13-631K18.2, RP11-26F2.1, RP11-408H1.3, RP5-1098D14.1,
RP11-54D18.2, AC004941.5, LARS2-AS1, RP5-894D12.4, RP11-554A11.7, ATP8B1-AS1, ASS1P12, RP11-520H14.1, RP11-594N15.2, AKR1B1P7, NSMAF, AC092620.2, RP11-496B10.3, HOXC8, RP11-41L14.1, SYK, RP11-478H16.1, STYXL2, RPL35AP, RP11-678G15.2, RNA5SP307, ZNF625, ISLR2, RP11-1057N3.2, PPIAP25,
NMBR, RP11-109P14.8, AQP5, CTC-435M10.10, OSR1, MIR125B1, AC019129.1, SIGLEC11, RPL7AP8, FAM238A, ZBTB16, HVCN1, LINC01503, AC104634.3, EXD3, RP4-714D9.2, PCBP1-AS1, RN7SL642P, NRXN3, AC025918.2, AC000110.1, RP11-231I16.1, TUBB8P2, GVINP2, TCF4,
RP11-141C7.4, MYO7B-AS1, RASA2-IT1, RP6-109B7.5, RP11-549K20.1, RP11-305L7.1, OR7C2, SUPT20HL1, RP11-318M2.3, RP11-367F23.2, RP11-328J14.1, ZDHHC1, SNTG2, AC003005.2, TRAV12-2, RP11-223A3.1, RP11-329B9.5, CTC-425K20.1, RP11-309P22.1, XXbac-B476C20.13, MIR425, CTD-2619J13.1, AC004906.3, MIR4749, FAM13A,
SDCBP2P1, ALKBH4, TUBA3GP, LINC01819, RPS23P5, AC093585.6, TXNRD2, SCGB1D4, FAM43B, AC017104.2, RIN2, MASP2, DSG2, LINC03058, KLF17P1, RP11-481A20.11, RP4-738P15.1, ENSG00000239011.1:snoU13, AC137723.5, TUBB8P9, AC092839.3, PCDHGA12, FKBP6, RP11-168O16.2, TNNT3,
VNN3P, HNRNPA1P6, AFF2-IT1, BCAT1, LINC00534, INPPL1, COMT, PRTG, RP11-317B17.3, RP11-17G12.2, RP11-834C11.3, SIAH2-AS1, RP11-363H12.1, RP11-363G2.4, ARF1P1, NMNAT1P1, OR52W1, PCDHB18P, NADK2-AS1, RP11-276E17.2, RP11-521B24.5, TRAJ1, PTPRB, RP11-713H12.2, CTB-134F13.1,
INSC, NRGN-AS1, RP1-107N3.1, ENSG00000238534.1:Y_RNA, GLUD1P2, MAP3K19, MIR550A2, RP11-236B18.5, RPL7AP7, HMGB3P10, RP11-173B14.5, SLC30A8, RP1-102E24.6, RP11-345I18.6, SMARCE1P1, LOC124900399, MTOR-AS1, RN7SL648P, SLC25A1P5, RP11-356I18.1, DTHD1, ITGB6, RP11-451O18.1, GPR150, RP11-278L15.6,
RP11-424M22.1, HMHB1, RP11-624D11.2, CTB-191K22.6, RP11-555H23.1, RNA5SP268, RARRES2, RP11-255A11.21, CAP2P1, LINC00635, RP11-182I10.3, RP11-546M21.6, CBX3P1, DEPDC1-AS2, RP1-274L7.1, RP11-201E8.1, FAF2P1, TLR8-AS1, RP11-191G24.1, HSPB2, UGT3A2, SLC39A8, RNU6-1069P, RP11-408A13.4, TMEM61,
BRSK1, LLNLR-246C6.1, RP3-499B10.3, RP4-536B24.4, KRT84, RP11-757A13.1, KCNIP1-OT1, RP11-907D1.1, HNRNPA1P39, RP11-353N14.2, B3GNT3, RP11-60L3.2, AE000662.92, ATP5F1BP1, TRBV5-2, MIR1225, RP11-402L1.4, RP11-419M24.1, RP11-773H22.1, RP11-227D2.3, ANXA3, AC006153.3, AC073621.2, CEACAM20, RN7SL403P,
RP11-379F4.6, PPP1R27, RP11-138C9.1, RPS4XP7, RP11-447E20.1, TTLL10-AS1, GRAP, RN7SL243P, TVP23CP2, RP11-517O13.3, OR7E29P, AC138744.2, IRAG1, PCDHB3, CTSL, AC008555.1, RP11-603K19.1, RP11-84D1.1, PCDHGA11, RP11-174O3.3, RP11-385D13.1, STRCP1, CLCF1, SUCLA2P3, SETP11,
ARHGAP31-AS1, BCL11B, RP11-834C11.6, RP5-1160K1.6, RP4-593H12.1, AP000477.2, RP11-104H15.9, SCNN1A, TRMT9B, ITGA4, CTD-2368P22.1, RP11-586D19.1, RP11-867G23.13, NDUFA5P5, RNU6-658P, CCDC26, NNMT, RP11-795H16.3, VSTM2B, RP11-522L3.11, B4GALNT1, CTC-336P14.1, LST1, RP11-6O2.3, RP11-442O18.2,
RSPH14, CTB-2L9.1, RP11-56F10.3, MIR5190, MTND5P12, SACK1C, CTD-2026C7.1, MGLL, NOL4L, ACTN2, KRT2, AP001362.1, TNNI3, RP11-321F6.1, RP11-574K11.27, RP11-579D7.4, CTC-250P20.2, CTD-2015B23.2, RASGRF1, EFCAB6, RN7SL7P, RN7SKP292, RP11-174O3.1, AC090952.5, FRG2B,
ANKS4B, SLC2A6, ADAT2, DRICH1, RP11-15F12.3, PAICSP5, RP11-326C3.11, CTC-548K16.2, PGAM1P11, HMGN1P5, RP11-549L6.2, RP11-376N17.4, RN7SL204P, RNU6ATAC8P, AC093390.1, RNA5SP325, RAB6C, TCEAL3-AS1, MKX, RP5-951N9.2, FOXD4L3, PCDHGA10, ZBTB7B, RP11-164P12.3, CCNI2,
RP11-21L23.2, PCDHB9, P2RX6, LDLRAD4, PRR34, FTOP1, RP5-1050D4.2, LA16c-390E6.4, MIR3188, CTD-3105H18.10, PROK1, SLC9A9-AS2, KLF3P1, HUNK-AS1, MEGF10, SPATA17, CTA-384D8.31, RP11-866E20.3, AC002365.1, THAP12P2, HNRNPA1P15, GTSF1L, FAM167A-AS1, RP11-376M2.2, RP11-895M11.2,
LAX1, XCL1, KCNN3, RP11-44F14.1, ARHGEF12, RP11-700H6.1, OLIG3, AC132807.1, RP11-23J18.1, CTD-2021J15.1, RP4-781K5.8, RP11-473M20.9, RP11-139K1.2, PAFAH2, AL353662.2, COL21A1, HNRNPA1P61, IRAK1, PCDHGA5, MYO1F, CTC-507E12.1, RPL5P33, NEGR1, HIGD2B, CREB3L3,
DNAJA1P2, RP4-607I7.1, HOXC11, RP11-15G16.1, GSDME, AP001187.11, DTX3, AC006372.5, ENSG00000251374.1:RPS23P5, ART4, LY86-AS1, KRT18P65, RDH12, RP11-315I14.5, RP11-173M1.4, RPS14P4, RP11-112N19.2, SLC10A6, C1QTNF2, RP5-998G20.1, PTGES, ENSG00000252295.1:snoU13, HYDIN2, KRT18P58, PCAT18,
NPM1P34, RP5-1160K1.1, RP3-481F12.1, IL10, RP11-798K23.5, OR2A7, RP11-77G23.2, VN1R2, RP11-434D2.9, ZNF618, RPL21P41, SGCA, IGHV2-10, CTB-5E10.3, CA5AP1, DUSP23, CTD-2113L7.1, TUB, RPL7P14, SACK1A-AS1, MRGPRF, BANF1P4, GAPDHP24, AKR1C5P, SH2D1A,
AC104978.1, IGHVIII-38-1, OCM, RP11-632K20.6, RP11-1008C21.2, TRAF3IP3, CD34, POU5F1P3, AP000289.6, CYB5R2, RP11-875O11.3, DIRAS2, TOMM40L, RP11-864J10.2, CBFA2T3, RP11-1348G14.4, AC137932.6, RP1-212P9.3, ZDHHC19, FAM170B, SEPTIN3, B4GALT2, TTTY7, KRT18P37, SHROOM3,
RP11-632C17__A.1, HIGD1AP16, RN7SL556P, LINC00924, S100A11P1, RP11-554I8.1, AC009227.2, VTRNA2-1, AC009093.1, RP11-554E23.3, ADAMTS18, NIP7P2, PLD5, LCK, NDUFA3P4, RNU6-29P, RP11-315D16.4, RN7SKP78, AC073934.6, KLHDC7B, UBBP5, SCN2B, AGAP14P, PPRC1, RP11-439C15.5,
ODF1, WFDC3, RP11-281O15.7, SERP2, RP11-292F22.5, AC007395.4, RP11-346K17.3, ZNF839P1, ATP6AP1L, EEF1GP7, GPR27, S1PR4, RP11-483M24.2, RP11-434D11.1, RNU7-75P, LRRC25, RNF138P1, CYP4F29P, ASZ1, LAIR1, RP11-166N17.1, CHORDC2P, RP11-326C3.15, PTMAP3, BLK,
TMEM171, CALN1, NEK3, RP11-748L13.2, ZNF879, TMIE, RP11-170L3.1, RNU6-918P, AC007391.2, AC004920.3, ITK, C1RL-AS1, RP11-503N18.4, KL, USP41P, HAMP, RP11-476B13.2, AP000619.6, MIR3907, TUBA4B, CD86, RP5-1119O21.2, UACA, AP000344.4, AC007690.1

Experiment: lnrCXCR4 experiment 189
